# CPC019 PC3 6H-wortmannin-10.0

Organism: Homo sapiens
Source: Enrichr library LINCS L1000 Chem Pert
Set type: genes differentially expressed after treatment with a drug or compound
Resource: https://clue.io/

Up-regulated or higher (144):
ADAM28, ADCYAP1, AGO2, AIRIM, AK2, ALDH1L1, ANKMY1, AP2S1, APBA1, APBB1, APOA1, APOE, ARHGEF15, ARHGEF3, ARID1A, ARIH1, ARL4D, ASB4, ASMTL, ATF4, ATG9A, ATP11A, ATP5F1D, ATXN2L, BMP10,
C11orf71, C1orf35, C1QA, C1QB, CA14, CA4, CACNG4, CACNG5, CADM4, CAPN10, CASP1, CASQ1, CCDC106, CCL25, CCL5, CCND1, CCR9, CD4, CDC14A, CEBPD, CEP72, CFH, CFI, CHRNA9, CHRNG,
CLDN15, CLDN7, CLEC4A, CLN8, CMKLR1, CNPY2, COL1A1, COMMD4, COPZ2, CRAT, CRIM1, CRTC3, CRY2, CTAGE11P, CTBP2, CTRB2, CTSB, CYP51A1, DDX52, DHRS12, DLGAP4, DMTN, DMWD, DNMT3L, DUSP22,
EHMT1, ENTREP3, EPB41L3, EPHA3, EPOR, ERG, ESD, ETV2, FAM53C, FOSL2, FOXC2, FOXN3, FOXRED2, FSTL3, GCLC, GLP2R, GNAI3, GRIK1, GTF2H2B, H2BC8, HCCS, HDAC6, HIGD1B, HIGD2A, HLF,
HNF4G, HSD17B11, IGF1R, IKZF1, IL22RA1, IL27RA, KRT12, LEPR, MAP2K5, MLEC, MPIG6B, NFATC3, NNT, NOS3, NOSIP, NOTCH1, NPHP4, NPY, NR0B1, PKP3, PLK1, PPARG, PROS1, PSMD9, PTBP2,
PTK2B, PTMA, PUDP, RAP1GAP, RTCB, SLC14A2, SMC1A, STX1A, SUB1, TACC2, TBC1D9B, TM4SF1, TMEM177, TPI1, TSPAN3, UGDH, VAV3, VWA7, WASHC3

Down-regulated or lower (107):
FAM120A, NRAS, CTTN, BDH1, MELK, AKR1C1, FGF2, AURKA, NCK2, HAUS7, C2CD2, CRYZL1, B4GALT4, GFRA2, LSR, GPX7, ADCY1, NPRL2, MYO1F, STAT5B, DPP6, ANKHD1, ACTR5, DDX6, PLS3,
CALM1, RXYLT1, CDC6, FLNB, FBN1, COASY, ANKLE2, CCNP, PLP1, GTF2A1, EPHA4, MPP3, TPD52L2, CDKL5, JADE2, ACTB, ADAM5, ARL1, ANXA5, POU2F2, CDC14A, BTC, DAXX, GFPT1, CIAO3,
DUSP3, CHD7, RPL39L, CDH18, IFRD2, HLA-DMA, ASB1, HCG4B, FOXK2, COL6A1, EIF2B1, EP300, PSME2, FAT1, MRPL19, HYOU1, TRIM2, CRB1, RPN1, GABRE, DEGS1, GFI1B, CES3, GRIA3, LINC01565,
LPGAT1, BMP1, GRK3, CDC16, ARF1, COPB2, GRAMD4, FIRRM, TRIB1, CD47, COBLL1, OXCT1, BTBD7, EVA1B, JMJD6, EED, EMP1, DHRS2, DBN1, ABHD2, CETP, COL5A1, COPS7B, ALAD, HROB,
H2AC8, CD86, CASP3, E2F3, CHD8, AMH, EIF4G1
